Set: N-Nitrosopiperidine
Species: Homo sapiens
Database: Enrichr library LINCS L1000 Chem Pert Consensus Sigs
Set type: genes differentially expressed after treatment with a drug or compound
Resource: https://maayanlab.cloud/sigcom-lincs/#/Download

Up-regulated or higher (248):
ABCC5, ACP5, ACSL3, ACTR2, ADARB1, ADGRL4, ADO, AGRN, AHNAK2, AKR7A2, ALDH7A1, AMMECR1, ANKRD10, ANKRD27, ANO3, APBB2, ARHGEF3, ASAP2, ASB9, ASPM, ATP13A3, ATP2B1, BACE2, BCAM, BIK,
BMP2K, BRD2, BRD4, CALD1, CAMKK2, CAPZB, CARD10, CASP10, CAV2, CCDC47, CCL20, CDH2, CEP350, CHAC1, CHN1, CHST2, CKB, CLDN16, CLGN, COCH, COL11A1, COL15A1, COL4A5, COL5A2, COPA,
CPS1, CSGALNACT1, CUX1, CXCL11, CYP24A1, CYP4B1, DACH1, DDX3X, DEGS1, DHRS11, DHRS2, DMD, DMXL1, DNAAF5, DPM3, DPYD, EGFL6, EIF1AX, EMP3, ENC1, EPHX1, EREG, FAM120A, FAM8A1, FBXW2,
FKBP10, FOLR1, FOSL2, GABRA2, GALNT11, GBP1, GCAT, GDPD5, GNA11, GNAS, GNPTAB, GPD1L, GSDME, GSTT1, HERC6, HIRA, HMG20B, HS3ST3A1, IARS2, IDH1, IFI44L, IFRD2, IGF2BP3, IGFBP2, IL6R,
INAVA, INPP4B, INPP5A, ISG15, ITGB1, ITGB1BP1, JUNB, KDELR3, KDM6A, KDR, KIF14, KIF5B, KRAS, LAPTM4B, LEPROT, LSS, LTBR, LYPD1, MAP2K2, MCTP1, MEIS2, METRN, MKNK2, MNT, MOCOS,
MPO, MPPED2, MSLN, MSMB, MUC16, MXI1, MYO5C, NAA15, NACC2, NBPF10, NEFH, NLGN4X, NME4, NOTCH2, NOX4, NPR1, NR2F1, NR4A2, NRP1, NSDHL, OGDH, OGN, OSBPL10, P4HTM, PAEP,
PAK1IP1, PCP4, PCSK5, PDGFD, PDGFRL, PDLIM3, PDP1, PDZRN3, PIEZO1, PIR, PITPNC1, PLA2G12A, PMEPA1, PNMA1, POLR2I, PON2, PPOX, PPP2R2B, PPP2R5E, PRKAR1A, PRMT1, PSPH, PTGER4, PTP4A1, PUDP,
RAD23A, RAD23B, RBL2, RBPMS, RHOB, RHOBTB1, RNF167, ROCK2, RXRA, RYR1, SCAF4, SEMA4C, SFRP4, SGMS1, SIGLEC1, SLC16A4, SLC22A3, SLC25A1, SLC2A4RG, SLC35F2, SLC39A1, SLC6A8, SMC1A, SNX11, SPINK2,
SSBP2, ST3GAL5, ST6GALNAC2, STAG2, STON1, SUCLG2, SUN1, SVIL, TAF11, TAL1, TARP, TBL1X, TBXA2R, TCTA, TFEC, TFF1, TFPI2, TGM2, TGOLN2, TIE1, TLE2, TM7SF2, TMEM147, TMEM14B, TMEM184B,
TMOD1, TNS3, TRIB3, TRIM24, TUBGCP3, UBA1, UBQLN2, USP18, VEGFA, WASL, WDR45, WT1, XAF1, YAP1, YBX3, YME1L1, ZFP36L1, ZFX, ZNF12, ZNF266, ZNF331, ZNF395, ZNF512B

Down-regulated or lower (247):
ABHD6, ACAA2, ADAT1, AGTR1, AKR1B10, AKR1C1, AKR1C2, ALCAM, ALOX5AP, APIP, APOD, ARG1, ARHGDIB, ARMCX6, ASCL1, ATP10B, ATP6V1D, ATP6V1H, AZGP1, BCL2A1, BEX1, BEX4, BGN, BPI, BTG3,
C3, CA12, CA2, CAMP, CANT1, CCL19, CCN2, CCNH, CCP110, CD48, CD53, CD59, CDC20, CEACAM1, CEACAM5, CEACAM6, CEPT1, CH25H, CHGB, CHI3L1, CHI3L2, CHRNA3, CIAO3, CKS2, CLCA1,
CLINT1, CNDP2, CNPY3, COLEC11, CORO1A, CRABP1, CREM, CRMP1, CST1, CXCL12, CXCL14, CXCL8, CYB5A, CYB5R2, CYBA, CYP4F12, DCTPP1, DDX3Y, DEFA4, DHCR24, DLK1, DNAJA3, DNAJB9, DNAJC12, DNAJC6,
DSG1, DSG3, EDN3, EEIG1, EFHD1, EIF1AY, EIF3F, EIF3H, ELF5, F12, FABP4, FAR2, FBLN2, FCGBP, FERMT1, FGFR1, FXYD6, GABRP, GAL, GJA1, GLTP, GMDS, GMFB, GPATCH8, GPX2,
GSTA4, GSTZ1, HBB, HLA-DOB, HPGD, HSD17B2, HSPA8, HSPH1, HTATIP2, IFNGR1, IGFBP4, IL16, IL17RB, INA, IRF8, ISG20, ITGA10, ITM2C, JADE2, KCNJ15, KDM5D, KRT1, KRT15, KRT19, KRT23,
KRT8, LAMP5, LCN2, LGALS4, LMO3, LTB, LTF, LUC7L, LY6D, LYZ, MAB21L2, MALL, MAPK13, MAPT, MBOAT2, MFAP3L, MGP, MMP9, MRPL18, MSL2, MT1E, MT1G, MTUS1, MYBL1, MYH11,
MYO6, NCALD, NDRG2, NEBL, NFASC, NOVA1, NPY1R, NT5E, OLFML3, P2RX5, PADI2, PCLAF, PCNA, PDCD10, PFDN5, PIGK, PLAAT3, PLBD1, PLCD1, PLIN2, PLK1, PROM1, PTCH1, PTDSS1, PTPRN2,
PTS, PUF60, PXDN, RAB25, RAB8B, RAPGEF5, RBP1, RCAN1, RETREG1, RGCC, RGS10, RGS16, RNASE1, RPS4Y1, RRP8, S100A12, S100A8, S100A9, SALL2, SCD5, SCN3A, SCRG1, SDC1, SDC2, SEC14L1,
SERPINA3, SERPINB5, SERPINE2, SFRP1, SLA, SLC12A2, SLC1A1, SMAGP, SPINK5, SPOCK1, SPP1, SPRR1A, SPRR2B, SRGN, SRSF5, ST14, STMN4, SULT1C2, SUSD6, TCN1, TFF3, TFPI, TIAM1, TIMM9, TM4SF4,
TMEM45A, TMEM9B, TMT1A, TNC, TNFRSF11B, TRIM22, TRPS1, TSG101, TSPAN13, TSPAN3, TSPYL5, TTC1, TXNDC9, TYMS, UCHL1, UCHL3, UGT2B15, UGT2B28, USP9Y, WEE1, WIF1, ZNHIT3
